SATB1 KO MOUSE GSE44107 CREEDSID GENE 1504
Mus musculus, Enrichr library TF Perturbations Followed by Expression

Study: GSE44107
Set type: genes differentially expressed after knockdown, knockout, mutation or overexpression of the named gene
Resource: http://www.ncbi.nlm.nih.gov/geo/

Up-regulated or higher (180):
Zbtb5, Mmrn1, PCDHB17P, Tnfsf10, Ccdc149, Cd74, Arb2a, Mir32, Gpr21, Slc35a1, Klhl4, Ppp1r11, Spp1, Dact1, Poglut3, TAZ, Tbc1d8b, Vps26c, Adgrg6, Gimap5, Socs6, Fam185a, Cep112, Snord42b, Setmar,
Wwox, Trim13, Kcnrg, Hinfp, Slc18a2, Rsph1, Sec24d, Rdh10, Gata3, Itsn1, Slc16a4, Mamdc2, Snord53, Maged1, Ankrd13c, Phlpp1, Micu3, Fkbp14, GPR89B, Taf1a, Maoa, Gpr137b, Sytl4, Entpd7, Slc25a19,
Bpnt1, Tslp, Ift81, Odf2l, Aldoc, Ttpal, Adam22, Arhgef9, Gstz1, Pcbd1, Zc3h12b, Arhgap28, Clcn7, Snord37, Slc5a3, Cadps2, Dusp4, Mtmr10, Snord118, Ctnnd1, Cdkl5, Chl1, Ptpn23, Il15, Fabp3,
Bex4, Uty, Arhgef28, Zfyve16, Tbc1d24, Kcnq5, Dock9, Stard3, Procr, Usp40, Klf12, Usp28, Gstm4, Dnajc28, Arhgap29, Rpia, P2ry10, Lipa, Nexn, Arrdc4, Otud1, Dnajc18, Kcnip3, Sympk, Tmem19,
Sdc2, Renbp, Acp5, Vat1, Parp11, Naaladl2, Bcl2l15, Galc, Pepd, Kdm5d, Ctsk, Carf, Ebf1, Amer1, Scin, E2f3, Zfp57, MIR103A2, Zfp14, Lrrc49, Pcid2, Slc27a6, Dsn1, Pard3b, Rpap2,
Cc2d2a, Snora7a, Slc17a5, Tmem37, Trim56, Mir107, Mir99a, Wwc2, AFG3L1P, Cdc14b, Stx19, Zscan30, Rad52, Wdr47, Bicd1, Klhl10, Prdm5, Vpreb1a, Rad51b, Drc8, Ica1, Mir302d, Lrrc1, Il10ra, Thap2,
Socs2, Fzd3, Stard6, Senp8, Meiob, Pdpr, Adgrl2, Fsd1l, Spo11, Atp6v0d2, Cdc42bpa, Snora41, Plekhn1, Snora21, Cers4, Clnk, Echdc1, Entpd4, Tbc1d7, Dync2i1, Coil, Lrrtm2, Nsun7, Csgalnact1, Samd12,
Extl2, Crebrf, Rps25, Psma8, MCTS2P

Down-regulated or lower (118):
- Abcb6 (ATP-binding cassette, sub-family B member 6)
- Adam19 (ADAM metallopeptidase domain 19)
- Adam21 (a disintegrin and metallopeptidase domain 21)
- Adpgk (ADP-dependent glucokinase)
- Ahsp (alpha hemoglobin stabilizing protein)
- Prg3 (proteoglycan 3)
- Alas2 (aminolevulinic acid synthase 2, erythroid)
- Alox5 (arachidonate 5-lipoxygenase)
- Ankrd22 (ankyrin repeat domain 22)
- Anxa1 (annexin A1)
- Anxa2 (annexin A2)
- Aqp1 (aquaporin 1)
- Arrb2 (arrestin, beta 2)
- Atp1a3 (ATPase, Na+/K+ transporting, alpha 3 polypeptide)
- Blvrb (biliverdin reductase B)
- Btnl10 (butyrophilin-like 10)
- C5ar1 (complement component 5a receptor 1)
- Camp (cathelicidin antimicrobial peptide)
- Ccr2 (C-C motif chemokine receptor 2)
- Cd177 (CD177 antigen)
- Cd180 (CD180 antigen)
- Cd300ld (CD300 molecule like family member d)
- Cd300lf (CD300 molecule like family member F)
- Cd52 (CD52 antigen)
- Cdkn3 (cyclin dependent kinase inhibitor 3)
- Cdr2 (cerebellar degeneration-related 2)
- Ceacam1 (CEA cell adhesion molecule 1)
- Ciao2b (cytosolic iron-sulfur assembly component 2B)
- Clrn2 (clarin 2)
- Cripto (cripto, EGF-CFC family member)
- Cryba2 (crystallin, beta A2)
- Ctag2 (cancer/testis antigen 2)
- Ctse (cathepsin E)
- Ctsh (cathepsin H)
- Cxcr2 (C-X-C motif chemokine receptor 2)
- Cybb (cytochrome b-245, beta polypeptide)
- Cysltr1 (cysteinyl leukotriene receptor 1)
- Degs1 (delta 4-desaturase, sphingolipid 1)
- Dmtn (dematin actin binding protein)
- Dntt (deoxynucleotidyltransferase, terminal)
- Eif1 (eukaryotic translation initiation factor 1)
- Epx (eosinophil peroxidase)
- Ermap (erythroblast membrane-associated protein)
- Fas (Fas cell surface death receptor)
- Fcer1a (Fc receptor, IgE, high affinity I, alpha polypeptide)
- Fcer1g (Fc receptor, IgE, high affinity I, gamma polypeptide)
- Fn1 (fibronectin 1)
- Fpr1 (formyl peptide receptor 1)
- Fpr2 (formyl peptide receptor 2)
- GMCL2
- Grap2 (GRB2-related adaptor protein 2)
- Gypa (glycophorin A)
- Hemgn (hemogen)
- Il1b (interleukin 1 beta)
- Il36g (interleukin 36G)
- Inhba (inhibin beta-A)
- Isg20 (interferon-stimulated protein)
- Itgam (integrin alpha M)
- Kbtbd8 (kelch repeat and BTB (POZ) domain containing 8)
- Kel (Kell metallo-endopeptidase)
- Klf1 (Kruppel-like transcription factor 1 (erythroid))
- Krt6b (keratin 6B)
- Lcn2 (lipocalin 2)
- Lgals1 (lectin, galactose binding, soluble 1)
- Lilra6 (leukocyte immunoglobulin-like receptor, subfamily A (with TM domain), member 6)
- LILRB1
- Lilrb4a (leukocyte immunoglobulin-like receptor, subfamily B, member 4A)
- Lrg1 (leucine-rich alpha-2-glycoprotein 1)
- Ltf (lactotransferrin)
- Ly86 (lymphocyte antigen 86)
- Mc5r (melanocortin 5 receptor)
- Mcemp1 (mast cell expressed membrane protein 1)
- Mir301b (microRNA 301b)
- Mir505 (microRNA 505)
- Mmp8 (matrix metallopeptidase 8)
- Mmp9 (matrix metallopeptidase 9)
- Msr1 (macrophage scavenger receptor 1)
- Myl10 (myosin, light chain 10, regulatory)
- Myl2 (myosin, light polypeptide 2, regulatory, cardiac, slow)
- Nr1i3 (nuclear receptor subfamily 1, group I, member 3)
- Nr2f6 (nuclear receptor subfamily 2, group F, member 6)
- Nxpe2 (neurexophilin and PC-esterase domain family, member 2)
- Olfm4 (olfactomedin 4)
- P2ry13 (purinergic receptor P2Y, G-protein coupled 13)
- Paqr3 (progestin and adipoQ receptor family member III)
- Pglyrp1 (peptidoglycan recognition protein 1)
- Pilra (paired immunoglobin-like type 2 receptor alpha)
- Pjvk (pejvakin)
- Plbd1 (phospholipase B domain containing 1)
- Plek2 (pleckstrin 2)
- Prg2 (proteoglycan 2, bone marrow)
- Rhag (Rh associated glycoprotein)
- Rhd (Rh blood group, D antigen)
- S100a6 (S100 calcium binding protein A6 (calcyclin))
- S100a8 (S100 calcium binding protein A8 (calgranulin A))
- S100a9 (S100 calcium binding protein A9 (calgranulin B))
- Sash3 (SAM and SH3 domain containing 3)
- Satb1 (special AT-rich sequence binding protein 1)
- Cd36 (CD36 molecule)
- Scgb1a1 (secretoglobin, family 1A, member 1)
- Scrg1 (scrapie responsive gene 1)
- Gda (guanine deaminase)
- Slc4a1 (solute carrier family 4 (anion exchanger), member 1)
- Snca (synuclein, alpha)
- Xdh (xanthine dehydrogenase)
- Spta1 (spectrin alpha, erythrocytic 1)
- Sptb (spectrin beta, erythrocytic)
- St3gal5 (ST3 beta-galactoside alpha-2,3-sialyltransferase 5)
- Tarm1 (T cell-interacting, activating receptor on myeloid cells 1)
- Tlr8 (toll-like receptor 8)
- Tmem50b (transmembrane protein 50B)
- Tnfrsf12a (tumor necrosis factor receptor superfamily, member 12a)
- Treml4 (triggering receptor expressed on myeloid cells-like 4)
- Trgv2 (T cell receptor gamma variable 2)
- Tspan8 (tetraspanin 8)
- Tspo2 (translocator protein 2)
- Tstd2 (thiosulfate sulfurtransferase (rhodanese)-like domain containing 2)
- Tstd3 (thiosulfate sulfurtransferase (rhodanese)-like domain containing 3)
